Gene set: BRD-K12359218
Species: Homo sapiens
Database: Harmonizome dataset LINCS L1000 CMAP Chemical Perturbation Consensus Signatures
Set type: small molecule perturbation
Association: gene-small molecule associations by differential expression of gene following small molecule perturbation
Measurement: gene expression by L1000 assay

Increased expression (213):
KRT13, ITGA8, LAG3, PRDM16, MAP7D3, MSRB2, MYL9, CNN1, TAGLN, RCAN2, ASTN2, S100A9, CA14, ANGPT1, RHOBTB3, PDE5A, RRAGB, MAP3K20, ZMYM4, CACNA2D2, SPRR3, MYLK, SERPINB1, LCN2, TTLL1,
RHCG, PITX1, KCNQ1, RNASEH2B, BMPR1B, KCNJ3, RNASE6, LMOD1, CSTF2, GAST, ISL1, KCNJ12, S100A8, KEL, SLC25A15, SPAG6, PIBF1, PUS7L, ARL2, MEGF9, BANF1, KAZN, ACTC1, KRT24, RAB1B,
KIAA0586, PTTG3P, CPAP, POMT1, STMN2, SLC12A6, ACAP1, ACTG2, DCAF16, CCNB1IP1, DDX6, RPH3A, BORCS8, TMLHE, ETV2, TENM4, HSD17B3, WWOX, ZNF257, MACROD1, TECTA, RAD21L1, GABRG3, PTEN, AVPR1A,
BCL11A, PLAAT4, DLEU1, EIF3G, ARHGAP28, NDRG3, S100A7, DENND2B, STX8, CYP2A6, BIN2, ACOX2, EMC1, ARB2A, PSRC1, CCL25, TMEM80, PEX6, MIS18BP1, CST7, PMPCA, TMEM209, WFDC1, ALOX5AP, NOL10,
PYGL, TRMT1L, CERT1, FLT3, NHLH2, TBX5, DES, LYPD3, ANAPC15, GPR18, KIF2C, SAMSN1, AGTR1, ADRB1, PCSK2, PDS5B, SPRR1B, THAP12, PRKCI, LCP2, CARD9, AK1, H1-4, HOXA7, GNPAT,
EPCIP, CCNB1, HLA-DQB2, RGN, EIPR1, DHPS, PRAMEF10, FLNC, DCPS, NTHL1, IFT88, ECSIT, BUB1, CYP3A4, MAN1C1, PHACTR1, USP21, AAMDC, ADH1A, PLPP3, ANKRD13C-DT, FOXE1, PCDHGA1, SEMG2, XYLT1,
DESI1, CSN3, DDX49, NDUFS8, CCL4, WDR70, NCOA2, ANKRD36, ITGB2, RUVBL1, TRPC3, ASB13, HBB, KIF5C, PTPRT, CCDC81, PCP4, GFI1B, UBAC1, PSG5, CXXC4, TP53, ZPR1, DBP, KCNMB1,
IL1RN, STEAP4, SCNN1G, GABRA3, MYO1F, VPS51, GALNT7, WNT16, PBX3, C1QTNF1, FGF14, AFF3, SLC52A1, HCRT, LINC00339, CNGB3, LCK, ABCC6, ZCWPW1, GOT2, LATS1, MPP3, HSD17B6, RPL23AP7, TMEM35A,
OBI1, PI3, DLGAP5, TADA3, MTMR10, ZNF702P, SIPA1, CAPN1, CDKAL1, SSX2IP, CNPY3, COX16, LINC01278

Decreased expression (189):
MAD2L1BP, MAFG, FBXW7, KCNK1, AACS, SLC35G2, KPLCE, PI4K2A, EGR2, USP4, RABGGTB, RUFY2, SLC31A2, ARPC2, ATP6V0B, ETFA, PANK2, DMTF1, TSC22D2, EGR3, EIF4E2, CSGALNACT2, PER2, XPNPEP1, GTPBP2,
GIGYF2, CUX1, PTPRR, RNASEH1, SLC1A4, GORASP2, ACSL3, CA6, SMARCC1, SMOX, PELI1, MYO1E, PRRC2C, STK25, OSBPL2, PLEKHA1, CLMN, PLK3, ANXA5, BCL10, WIF1, GAS7, ITGA10, NRBF2, NR3C1,
YWHAB, KCTD9, CRYBG3, C2orf72, HIVEP1, GARRE1, SECISBP2, PCSK5, BACH1, SEC24D, LY6G6C, HNRNPDL, SEPTIN2, APOD, DAPK1, LINS1, GGCT, PDE8A, MIA, SEC61B, SLC67A1-AS, TNFRSF10B, PITPNA, CYP27B1, TFG,
GDPD3, LRRFIP1, ADGRG2, KLF10, DENND4C, SLC20A1, TRIP12, SNRK, USP6NL, COL17A1, ABHD4, AGO2, ELOVL1, COPS8, SCCPDH, ZNF706, CDSN, HOXC4, CNMD, PCDHGB5, ANK3, CAB39, ZDHHC14, FDPS, RNF13,
LARGE1, MBD2, SMIM14, IKBKG, CNIH4, PRSS3, EDN3, RASAL1, TM2D3, RMND5A, GNAI2, EP300, EMC2, USP53, PPCS, SNRPA1, DPP8, RPSA, EOLA2, RASA4, PGR, RAB21, CDKN1A, KRT2, RGS20,
EOLA1, MYO5C, MAGI1, CD200, ATXN1, TTC21B, SLC6A2, NOLC1, PLAU, SYNE2, HOOK1, LRP12, JMJD1C, RASGRF1, TIE1, RPL30, EBLN2, GNS, TJP1, ZNF217, FAS, MICAL2, DNAJB12, KCNF1, ILKAP,
ZNF839, LMTK1, IL22, ANGEL1, PDCD4, MEX3C, HSD17B7, SH3BP5, AGPAT4, TXNL4A, PGRMC2, ASAP1, FAM222B, SLC35F6, PSMA5, THOC2, INKA2, BHLHE40, COX5A, RBMS1, PFKFB4, GRB10, RBM5, QTRT2, COL9A3,
EHD4, PAWR, ATXN3, RNF24, NOS1AP, RPL39, ERVMER34-1, ETV5, LORICRIN, PLIN1, LCE2B, IL1R1, MYRF, CHMP2B
